# KM-00519SC

Organism: Homo sapiens
Source: Enrichr library LINCS L1000 Chem Pert Consensus Sigs
Set type: genes differentially expressed after treatment with a drug or compound
Resource: https://maayanlab.cloud/sigcom-lincs/#/Download

Up-regulated or higher (246):
KRT6A TCF4 CCT3 GBP1 TACC3 CP TMPRSS11E PRPF31 LPCAT1 CLPX CSRP1 SPOCK2 CXCL13 DNASE1L3 DNTTIP2 ISOC2 STAT4 HOXB7 DNAJC2 SFTPB QTRT1 MSH6 CD81 LAMP3 UAP1
CCL4 A2M C4BPA EIF1AY PRKCD SFTPA2 PDLIM2 AKR1B10 ALDH5A1 MX2 GALNT11 MALL FKBP11 HERC5 CLTC LY6E SYNGR3 NAT10 C1QA DKC1 RNASE1 PCDH17 TSPAN12 TPD52 NT5DC2
FZD10 NAA15 AP2M1 SOX11 MCOLN1 ABCG1 MFNG USP18 SENP3 ELP1 GYS2 PLAC8 NETO2 ZNF586 C1QB LYST RPS4Y1 TMED9 IGF1 NPM3 LAMA4 HS3ST1 SPARCL1 GRWD1 CCDC102B
CNPY3 BPGM PFKP AQP3 CD2 PTGER4 KRT7 STAP1 RCAN2 CD74 FOXG1 HSPH1 TFPI2 SELENBP1 HSP90AA1 LIMCH1 TUBB2A SERPINB4 IGFBP2 ZNF750 CD8A KPNA2 MRPS2 PPP2R5E PA2G4
CDC20 GUCY1A1 EGFL6 RUSC1 DDX39A SCGB2A2 CLCA4 CEACAM6 CEACAM5 PRPF19 TMEM255A ATP2B4 TRAF4 SMPDL3B OPN3 ACTA2 SFTPD UFC1 B4GALT3 TSPAN13 CHST2 SLAMF1 TCIM SCEL NID1
COL5A2 KRT13 ANKRD36 EN1 DENND1B HMOX2 PWP1 EIF5A ANXA6 CCDC86 NRN1 FIS1 HOPX IL13RA2 PDAP1 MYRIP SFTPC SV2C ENO2 LYPD3 SMURF1 ABCA6 TCAF1 DEXI TLR4
MBOAT7 SIX2 TNIP2 SERPINB3 IMPDH2 CNR1 AIM2 TAGLN2 POSTN ACYP2 LIG1 SLC4A4 SLC6A8 MMP7 KCNN2 LTA PGAM1 IL33 NOP16 COL3A1 PLTP PARVB PRAME PCLAF DHRS11
GZMB MX1 PON3 HMG20B TYMS CAMTA1 IFI16 NKX2-1 SELENOW CCL5 HAS2 NOTCH3 GEMIN4 GABRP KIFAP3 PRMT1 ARHGAP44 GSPT1 ADGRF5 CHD1L PPA1 GALNT14 ADAR CLIC2 IFI44L
MSX1 SMCHD1 IL7 HPGD UBE2S TGFBR3 RETREG1 JCHAIN RBM34 GCLM ISLR RGCC CARM1 PTGDR ENPEP EFNA5 COXFA4L2 TMEM100 RAD23A CEACAM1 TIMP3 SRM AKAP7 TFPI GNAS
ARPC5L SELENOP PSMD3 FMOD GZMA CD59 BCHE HOXD11 SCGB1A1 GZMK CA12 COLEC12 CCDC91 MEOX2 PCSK5 CANT1 ADORA2B FABP5 IFRD2 IFI27 IFI44

Down-regulated or lower (245):
DKK1, SKAP2, ASGR2, CHST15, REG1A, PYCARD, CDC42EP3, CHIC2, TRIB3, SLC27A3, CDKN1C, ANXA9, STT3A, ACSL1, SLC30A1, IFI30, ACOT9, BID, RIN2, LSS, IL6ST, LMO4, BTK, PLA2G2A, UGT2B28,
RAP2B, KCNJ16, CYP51A1, PIK3C2A, CTH, CLIC4, CYBB, MYB, CDKN1A, LDLR, GPRC5B, ZNF652, PRKAR2B, GSTM3, ANXA3, HMGCR, PKP2, TSPAN8, SQLE, ALCAM, AGR2, TWIST1, IDH1, HERPUD1, SERPINA1,
TNS3, CXCL8, ORC4, CCNG2, APOA2, TRA2A, OGT, NUPR1, CFP, IGFBP5, CEP170, FDFT1, FSD1, MICAL2, ITGA5, DHCR24, NSDHL, IDH2, FDPS, PLAU, ZFAND6, THBS4, ANXA2, COX7B, TMT1A,
CLEC10A, AP1S2, TGFBI, ALDH7A1, ELOVL6, PKP4, PDGFC, DDIT3, ARGLU1, SERPINE2, ACSL3, G0S2, HS2ST1, OGFRL1, ZBTB16, ZNF721, PRPS2, CEBPB, MDK, R3HDM2, CHN2, ANPEP, TES, S100P, PRKCI,
KDM5B, CADM1, HMOX1, LGALS1, ANXA5, THBS1, PELI2, EAPP, RDH11, ATP6V1D, LGR4, LPIN1, IDI1, FST, ENPP1, ATP2B1, HMGCS2, ZC3H4, MATN2, BASP1, ZBTB18, TMEM123, PDZK1IP1, INSIG1, PLXNB2,
FADS1, DPYSL2, SST, CBS, IRS1, RSL24D1, BIRC3, F3, EBP, STC2, FGFR2, CST3, HMGCS1, AKR1C2, CTBP2, SIM2, CLU, SLC7A7, TMX4, GULP1, TNFAIP3, HACD1, DHCR7, VTN, MMP3,
VTCN1, DES, CCL20, RELN, BIK, LGALS2, SEC23A, CHAC1, NR2F6, HDAC9, PTPRE, RDX, CPD, CLDN10, PSPH, STC1, OPHN1, CLEC7A, CEP57, UBE2B, HSPA6, CD9, LGALS3, SLC35E3, KYAT3,
DBI, AGT, LCN2, GDF15, SOX9, CHI3L1, FUT8, TRIM8, SLC27A2, ZNF217, AHSG, SC5D, TOB2, FASN, CDC42SE1, FBP1, ALB, SCD, ACAT2, PSAT1, FZD6, ASS1, PDZRN3, ASNS, LAMC1,
CARMIL1, TIMP1, RFX5, PDZK1, CYP1B1, SLC7A11, GATA6, SGK1, ARHGAP29, TNFRSF11B, ZDHHC6, ZDHHC17, SHTN1, WWC1, MAP1LC3B, TSPAN31, PDCD4, MINDY1, AFP, MAPKAPK5, LRIF1, EXOSC8, SVIL, DDIT4, IFRD1,
BICC1, ALDH2, DSG2, XPOT, QPRT, PFDN4, APOB, RAP1GAP2, MSMO1, LST1, SLC38A1, ITGAV, SLC35E2B, TXNDC9, CFB, SGCE, SERINC5, HSD17B7, CREB1, NPY
